Organism: Mus musculus
Source: Enrichr library Gene Perturbations from GEO
Set type: genes differentially expressed after knockdown, knockout, mutation or overexpression of the named gene
Resource: http://www.ncbi.nlm.nih.gov/geo/

Up-regulated or higher (440):
1500015A07Rik, 1700012D01Rik, 2210411A11Rik, 2310068C19Rik, 2410006H16Rik, 2500002B13Rik, 2610008G14Rik, 2610528J11Rik, 2700022O18RIK, 2700046A07Rik, 2900052L18Rik, 2900084O13Rik, 3110021A11Rik, 3300002I10Rik, 4632404H12Rik, 4833447P13Rik, 4930444A19Rik, 4930447C04Rik, 4930473H19Rik, 4933431G14Rik, 5330406M23Rik, 5430427G11Rik, 5430434G16Rik, 5830407P18Rik, 5830408B19Rik,
5830408C22Rik, 5930427L02Rik, 6330407A03Rik, 6330415B21Rik, 6330526H18Rik, 6720407P12Rik, 6720418B01Rik, 6820445E23Rik, 9330102E08Rik, A130004G11Rik, A2m, A330076H08Rik, A930006K02Rik, A930033H14Rik, Dcc, Abcc9, Acot13, Adamts9, Adamtsl2, Adgb, Adgrf5, Adgrl4, Adh1, Adm, Afg1l,
Aga, AI256396, AI645535, Aldh6a1, Aldoc, Amy1, Ankrd37, Anxa2, Apcdd1, Apln, Aplp1, Apold1, Arhgap18, Arhgap24, Arhgap29, Arsa, Arsg, Asph, Atp2b4, Atxn1, AU018091, AU022240, AV099323, B130024G19Rik, B3gnt2,
B3gnt9, B930053N05Rik, BC006965, BC022960, BC028528, BC062258, Bhlhe40, Bmp2, Bmp4, Bnip3, Bnip3l, Borcs6, Bsg, C030026M15Rik, C030034E14Rik, C230037L18Rik, C80012, Ca11, Ca12, Cahm, Carf, Cav1, Cbln1os, Cbln2, Ccdc158,
Ccn2, Ccng2, Cd200, Cdk5rap1, Cdo1, Cdx1, Chac1, Cldn9, Clec1b, Clybl, Col15a1, Col26a1, Col4a2, Cox4i2, Coxfa4l2, Cpz, Crebrf, Cryz, Ctbs, Ctf1, Cth, Ctla2a, Ctla2b, Ctnna2, Ctxn3,
Cyp26b1, D12Ertd123e, D15Ertd180e, D330040H18Rik, D4Ertd298e, Ddit4, Ddn, Ddx3y, Defa-rs2, Depp1, Dkk1, Dkk2, Dlc1, Dmrta1, Dock4, Dubr, Dync1i1, Ecscr, Efemp1, Efhd1, Efna1, Egflam, Egln1, Egln3, Egr1,
Egr2, Eif2s3y, Eml2, Eno2, Epas1, Erg, Erich6, Esm1, Espn, Evx1, Evx1os, Exd1, Eya2, Fah, Fahd1, Fbxl21, Fgd5, Fgf11, Fgf9, Fggy, Flnb, Flt1, Fmo1, Foxg1, Foxo3,
Foxq1, Fst, Fundc2b, Fzd10os, Gaa, Gabre, Gad1, Gdpd3, Gjb3, Gjb5, Gk5, Glis3, Gm11767, Gm14288, Gm16136, Gm16794, GM19651, GM19773, Gm21953, Gm26688, Gm2a, GM3426, Gm36856, Gm4924, Gm6297,
Gm6860, Gm9918, Gmfg, Gpi1, Gpr15lg, Gprc5a, Gpt2, Grhl3, Gria2, Gulo, H3c15, Heca, Hecw2, Hivep2, Hk2, Hoxc8, Hoxd8, Hoxd9, Hspa1a, Hspa1b, Ier3, Ift25, Igfbp2, Igfbp3, Insyn2b,
Iqank1, Islr, Itga8, Izumo4, Jdp2, Kbtbd11, Kcna2, Kcne3, Kdm3a, Kdm5d, Khnyn, Kit, Klhl41, Krt19, Krt8, Kynu, Ldb2, Lgi1, Lgr5, LOC100048884, LOC100504796, LOC106740, LOC552901, LOC552908, Lratd1,
Lrrk2, Lrrn3, Lypd6b, Lzts3, Mafb, Maff, Magea9, Mal, Mapk1ip1, Mettl27, Mogat2, Mt1, Mybpc1, Myct1, Myh3, Mylip, Myzap, Naaladl1, Ndrg1, Ndrg2, Neat1, Negr1, Neil1, Nhlrc3, Nmnat2,
Notum, Nppa, Nrbp2, Nrn1, Nt5el, Ocln, Odad4, Oit3, Oprd1, Optn, Otog, Otud1, P2rx3, P3h2, P4ha1, P4ha2, Pappa, Pck2, Pde4b, Pde8a, Pdgfrl, Pdk1, Pdlim2, Pecam1, Penk,
Pf4, Pfkfb3, Pfkl, Pfkp, Pgbd1, Pgm2, Phc3, Phxr4, Pik3ip1, Pink1, Pisd, Plau, Plekha2, Plekhf1, Plod2, Pls1, Rbp4, Ppbp, Ppil6, Ppm1h, Ppp1r3b, Ppp1r3c, Prelid2, Prickle1, Prl2c2,
Prnd, Prrg3, Psd2, Ptprm, Pxdc1, Pycr1, Pygl, Rab39a, Rabgap1l, Rai2, Rapgef5, Rbms3, Rdm1, Renbp, Ret, Rgcc, Rgl3, Rgs4, Ripk4, Rnase4, Rnd1, Rnf19a, Rnf217, Robo4, Ror1, Rora,
Rpl17, Rras, Rsph1, Rtn4rl2, S100a11, Sack1h, Sat1, Sdc4, Selenop, Sema3g, Sema4g, Sfmbt2, Sp5, Sgcd, Sil1, Slc16a3, Slc1a4, Slc2a3, Slc35d3, Slc47a1, Slc6a15, Slc7a3, Snai2, Sostdc1, Sowahb,
Sox10, Sox17, Sox18, Spa17, Sparcl1, Spata1, Spint1, Spint2, Spred3, St14, St3gal1, Stab1, Stag3, Stc1, Stc2, Svopl, T, Tac2, Tacstd2, Tafa4, Tagln, Tbx2, Tcfl5, Tenm2, Tfap2a,
Tfap2b, Tfap2c, Tfap2e, Tfpi, Tgfbi, Timm8a2, Timp3, Tinagl1, Tmem14a, Tmem204, Tmem255a, Tmem35b, Tmem45a, Tnfaip3, Tnfrsf18, Tnnc2, Top1mt, Trhde, Trib3, Trim12c, Tspoap1, Uap1l1, Upk1a, Usp11, Uty,
Vasn, Vegfa, Vldlr, Vwa5a, Vwf, Wfdc2, Wif1, Wnt1, Zbed5-ps, Zfp473, Zfp677, Zfp950, Zfr2, Zscan18

Down-regulated or lower (160):
Klf1, Gata4, Mup7, Reln, Itgb8, Mageb16, Insm1, Aif1, Mir9-2hg, AA414993, AI448005, Myocd, F2, Astn1, 4933401H06Rik, Ryr2, Trim10, A730089K16Rik, Nhlh2, Serpina1b, Bmx, Nap1l2, Cd83, Tbx20, LOC102635290,
Rhbdl3, Etv2, Myb, 5430402M21Rik, Snx11, Itgb2, LOC100040601, H3c7, E230006M18Rik, Shh, Pde9a, Pla2g3, 4921522P10Rik, Foxa1, 4933430H06Rik, Epb42, Gm16316, Tyrobp, 4930517O19Rik, Bhlhe22, 3110040M04Rik, Tigd3, Gm17508, Gm10776, Lcat,
Tubb4a, Osr1, Itih2, Chrna3, Arg1, Spink1, Slx4, Olig2, Snhg3, Cxcl13, Gcg, Aldh1a2, Vtn, Stk32a, Ppp1r17, Afp, 2210016H18Rik, Neurod4, Pnliprp1, Ttr, Fgb, Snca, Ifi204, GM19879, Rex2,
Irgm2, Spta1, BB283564, Skor1, 2810004I08Rik, Slfn9, D17Ertd96e, Platr30, Fam167a, Onecut1, Pkia, Gfi1, 9430053O09Rik, Piwil4, Apoa2, Gm5879, Neto2, C78809, Serpinf2, Vgll2, C77648, 2900092D14Rik, Hoxa4, Fgg, Ermap,
Mia2, Foxf1, Ambp, Raet1a, 4831407H17Rik, 9530085L11Rik, Dbx1, Rhox5, Paqr9, Dhx29, Csf2rb, Pik3r3, Myf5, Zfp354b, Slc38a5, Tal1, Bhmt, Gmpr, Mup10, Ptprr, Dcx, Chga, Dhx37, D7Bwg0826e, Slc39a8,
St18, Apela, Akap5, Cfap47, Zfp418, Ina, Speer4a2, Slc10a4-ps, Prdm8, Isl1, Hemgn, Adgrg6, Arf2, 5730596B20Rik, Gm5602, Serpina1a, Tlcd4, Vsnl1, Anxa9, Xlr4b, Apom, 1110002E22Rik, C79595, Gask1b, E330037M01Rik,
D930028M14Rik, Speer8-ps1, Casq1, Taf12, 2210008F06Rik, Asb17, Insl5, Asic1, Marchf1, Ap1s3

Gene list: CTNNB1 mutation mouse GSE15232 sample 2528
Study: GSE15232
